Organism: Homo sapiens
Source: Harmonizome dataset Tahoe Therapeutics Tahoe 100M Perturbation Atlas
Set type: drug perturbation
Association: gene-drug perturbation associations by differential expression of gene following drug perturbation
Measurement: gene expression by RNA-seq

Increased expression (100):
- DDX1 (DEAD-box helicase 1)
- GBE1 (1,4-alpha-glucan branching enzyme 1)
- FAM13A (family with sequence similarity 13 member A)
- AKAP12 (A-kinase anchoring protein 12)
- HSP90AB1 (heat shock protein 90 alpha family class B member 1)
- DST (dystonin)
- LUC7L3 (LUC7 like 3 pre-mRNA splicing factor)
- SPTBN1 (spectrin beta, non-erythrocytic 1)
- HNRNPA2B1 (heterogeneous nuclear ribonucleoprotein A2/B1)
- MYH9 (myosin heavy chain 9)
- MEF2A (myocyte enhancer factor 2A)
- CENPF (centromere protein F)
- SEPTIN9 (septin 9)
- UBR5 (ubiquitin protein ligase E3 component n-recognin 5)
- TRIB2 (tribbles pseudokinase 2)
- ZMIZ1 (zinc finger MIZ-type containing 1)
- BNIP3L (BCL2 interacting protein 3 like)
- TOP2A (DNA topoisomerase II alpha)
- MYCN (MYCN proto-oncogene, bHLH transcription factor)
- LPIN1 (lipin 1)
- MKI67 (marker of proliferation Ki-67)
- SET (SET nuclear proto-oncogene)
- NRG1 (neuregulin 1)
- MAP3K1 (mitogen-activated protein kinase kinase kinase 1)
- PRRC2C (proline rich coiled-coil 2C)
- SMAD3 (SMAD family member 3)
- HILPDA (hypoxia inducible lipid droplet associated)
- CSNK1A1 (casein kinase 1 alpha 1)
- ZNF292 (zinc finger protein 292)
- SSBP3 (single stranded DNA binding protein 3)
- HSPA8 (heat shock protein family A (Hsp70) member 8)
- PGK1 (phosphoglycerate kinase 1)
- NAMPT (nicotinamide phosphoribosyltransferase)
- SLITRK6 (SLIT and NTRK like family member 6)
- P4HA1 (prolyl 4-hydroxylase subunit alpha 1)
- NFE2L1 (NFE2 like bZIP transcription factor 1)
- SOS1 (SOS Ras/Rac guanine nucleotide exchange factor 1)
- NDRG1 (N-myc downstream regulated 1)
- ENO1 (enolase 1)
- RPL37A (ribosomal protein L37a)
- BCAT1 (branched chain amino acid transaminase 1)
- HNRNPU (heterogeneous nuclear ribonucleoprotein U)
- MACF1 (microtubule actin crosslinking factor 1)
- COL3A1 (collagen type III alpha 1 chain)
- RNF213 (ring finger protein 213)
- PKM (pyruvate kinase M1/2)
- HSP90AA1 (heat shock protein 90 alpha family class A member 1)
- RPL4 (ribosomal protein L4)
- LIMCH1 (LIM and calponin homology domains 1)
- EGLN1 (egl-9 family hypoxia inducible factor 1)
- SLC2A3 (solute carrier family 2 member 3)
- NAP1L1 (nucleosome assembly protein 1 like 1)
- KDM4C (lysine demethylase 4C)
- ASPH (aspartate beta-hydroxylase)
- RPS12 (ribosomal protein S12)
- RPL3 (ribosomal protein L3)
- PDE4D (phosphodiesterase 4D)
- CSDE1 (cold shock domain containing E1)
- ZNF148 (zinc finger protein 148)
- ANKRD11 (ankyrin repeat domain 11)
- DDIT4 (DNA damage inducible transcript 4)
- SLC6A6 (solute carrier family 6 member 6)
- SMARCC1 (SWI/SNF related BAF chromatin remodeling complex subunit C1)
- ITPRID2 (ITPR interacting domain containing 2)
- HOOK2 (hook microtubule tethering protein 2)
- DTNA (dystrobrevin alpha)
- PTPRD (protein tyrosine phosphatase receptor type D)
- EEF2 (eukaryotic translation elongation factor 2)
- HNRNPA1 (heterogeneous nuclear ribonucleoprotein A1)
- LDHA (lactate dehydrogenase A)
- SRRM2 (serine/arginine repetitive matrix 2)
- HDGF (heparin binding growth factor)
- BNIP3 (BCL2 interacting protein 3)
- ARRDC3 (arrestin domain containing 3)
- RGS4 (regulator of G protein signaling 4)
- XPO1 (exportin 1)
- TNIP1 (TNFAIP3 interacting protein 1)
- ATXN1 (ataxin 1)
- CCNY (cyclin Y)
- PRKCE (protein kinase C epsilon)
- RAD51B (RAD51 paralog B)
- CDH10 (cadherin 10)
- KIAA1217 (KIAA1217)
- RPS2 (ribosomal protein S2)
- KCNMA1 (potassium calcium-activated channel subfamily M alpha 1)
- TRIO (trio Rho guanine nucleotide exchange factor)
- PALM2AKAP2 (PALM2 and AKAP2 fusion)
- HELZ (helicase with zinc finger)
- CDC42BPA (CDC42 binding protein kinase alpha)
- KTN1 (kinectin 1)
- MYO1B (myosin IB)
- PRKAR1A (protein kinase cAMP-dependent type I regulatory subunit alpha)
- PTPN12 (protein tyrosine phosphatase non-receptor type 12)
- ASPM (assembly factor for spindle microtubules)
- PLEKHA2 (pleckstrin homology domain containing A2)
- LAMC1 (laminin subunit gamma 1)
- ANGPTL4 (angiopoietin like 4)
- EIF2AK2 (eukaryotic translation initiation factor 2 alpha kinase 2)
- KLF7 (KLF transcription factor 7)
- DNAJC5 (DnaJ heat shock protein family (Hsp40) member C5)

Decreased expression (100):
GAPDH, SYT1, IGF2, VCL, TPST1, HSPA5, LGR5, RPLP1, ZSWIM6, COL1A1, ASH1L, IER3, MBD5, VMP1, GLCCI1, PLEKHA5, EGR1, RPS6, FNDC3A, MON2, BPTF, NCAM2, ARIH1, FMN1, TENT5A,
P4HB, TMTC2, SIK2, TLE4, NUFIP2, TPM1, BCAS3, PPM1D, CD55, MBNL2, MED13, CACNA2D1, FTL, CACNB2, H3-3B, ARID4B, IARS1, COL4A5, PTPRK, ARID5B, ADAMTS9, LSAMP, RAB1A, TCF7L2, H1-0,
GOLGA4, ANKHD1, LRRC7, EIF1, PDE3A, RPS15, HDLBP, PLPP1, NFKBIZ, ANKS1B, STK38L, PTMA, ACBD3, KLHL13, ADAMTS1, PACS1, PTPN13, N4BP2L2, RPL34, PAFAH1B1, GDF15, RPL19, CDK12, USP36, PAN3,
POGZ, MEIS2, NUP160, BRAF, SCN9A, IGFBP4, MBTD1, MAP1B, TPM4, TBCA, GREM2, GOLGB1, RPL35A, RSPRY1, SH3PXD2B, ACTG1, OGA, ZNF609, LPGAT1, GCC2, RPS21, RPL38, SEC23IP, HAND2, LINGO2

Gene list: Flumatinib (mesylate)_CHP-212
Flumatinib (mesylate) perturbation in CHP-212 cell line (Tahoe Therapeutics)
